# Proglumide_NCI-H460

Organism: Homo sapiens
Source: Harmonizome dataset Tahoe Therapeutics Tahoe 100M Perturbation Atlas
Set type: drug perturbation
Association: gene-drug perturbation associations by differential expression of gene following drug perturbation
Measurement: gene expression by RNA-seq

Proglumide perturbation in NCI-H460 cell line (Tahoe Therapeutics)

Increased expression (100):
IGFBP3 PM20D1 MCL1 CD55 STC1 DST FN1 FNDC3A ELL2 PITPNC1 TBC1D8 VMP1 KYNU ITPRID2 DOCK5 MFF GPRC5A SDK1 NBEAL1 SLC2A3 PDGFA HERC4 PDLIM5 TFPI BNIP3
MSN GBE1 ERRFI1 VCL ESYT2 TNFAIP3 DCBLD2 PLEKHA5 NPAS2 AKAP13 NFAT5 EPB41L3 SRGAP1 IFIT2 CITED2 CHL1 TXNIP SMOC1 LAMB1 CLU PYGL BASP1 MAP7 PHLDA1 TMF1
ITGA2 FLNB PRKRIP1 PLOD2 ADAMTS6 RABGEF1 IL6 EGR1 EPHA4 BTG1 P4HA1 SEC31A TMX4 MT2A ZEB2 PHF21A LRRFIP1 FNIP1 DGKD P4HB FNDC3B HILPDA DDX60 COPA N4BP2L2
GAPDH ARFGEF3 GOLGB1 CDK19 SLC44A1 SEMA3C ESM1 PPFIBP1 PGM2L1 BMERB1 NEFL SETD5 MAF AKAP9 KMT2E CFAP96 SEMA3A ITGA6 CCDC88A MYPN NFX1 OXSR1 PTPN12 RPL21 INHBA

Decreased expression (100):
- HSPA5 (heat shock protein family A (Hsp70) member 5)
- CDH11 (cadherin 11)
- TXNRD1 (thioredoxin reductase 1)
- PDE4D (phosphodiesterase 4D)
- PDE10A (phosphodiesterase 10A)
- SPOCK1 (SPARC (osteonectin), cwcv and kazal like domains proteoglycan 1)
- ASPH (aspartate beta-hydroxylase)
- NALF1 (NALCN channel auxiliary factor 1)
- NAMPT (nicotinamide phosphoribosyltransferase)
- SMYD3 (SET and MYND domain containing 3)
- TMSB10 (thymosin beta 10)
- CDH13 (cadherin 13)
- PLCB1 (phospholipase C beta 1)
- MDM2 (MDM2 proto-oncogene)
- HSP90AA1 (heat shock protein 90 alpha family class A member 1)
- SLC7A11 (solute carrier family 7 member 11)
- TRIO (trio Rho guanine nucleotide exchange factor)
- RPLP1 (ribosomal protein lateral stalk subunit P1)
- RPS24 (ribosomal protein S24)
- COL5A2 (collagen type V alpha 2 chain)
- EFNA5 (ephrin A5)
- HNRNPA2B1 (heterogeneous nuclear ribonucleoprotein A2/B1)
- PTMA (prothymosin alpha)
- PSD3 (pleckstrin and Sec7 domain containing 3)
- GDA (guanine deaminase)
- TNPO1 (transportin 1)
- AKR1C1 (aldo-keto reductase family 1 member C1)
- RPL35A (ribosomal protein L35a)
- NAP1L1 (nucleosome assembly protein 1 like 1)
- EEF2 (eukaryotic translation elongation factor 2)
- TPT1 (tumor protein, translationally-controlled 1)
- HSPD1 (heat shock protein family D (Hsp60) member 1)
- RPL26 (ribosomal protein L26)
- LOC112694756 (uncharaterized LOC112694756)
- DPP10 (dipeptidyl peptidase like 10)
- RPL23 (ribosomal protein L23)
- PTPRM (protein tyrosine phosphatase receptor type M)
- NRCAM (neuronal cell adhesion molecule)
- DYNC1H1 (dynein cytoplasmic 1 heavy chain 1)
- SCD (stearoyl-CoA desaturase)
- RPL4 (ribosomal protein L4)
- GRAMD1B (GRAM domain containing 1B)
- FTL (ferritin light chain)
- RPS4X (ribosomal protein S4 X-linked)
- POLR2A (RNA polymerase II subunit A)
- ANTXR1 (ANTXR cell adhesion molecule 1)
- HNRNPH1 (heterogeneous nuclear ribonucleoprotein H1)
- TAF1D (TATA-box binding protein associated factor, RNA polymerase I subunit D)
- PRKN (parkin RBR E3 ubiquitin protein ligase)
- PKM (pyruvate kinase M1/2)
- RPLP0 (ribosomal protein lateral stalk subunit P0)
- DDX5 (DEAD-box helicase 5)
- EIF4A1 (eukaryotic translation initiation factor 4A1)
- DHX9 (DExH-box helicase 9)
- SERBP1 (SERPINE1 mRNA binding protein 1)
- RPS21 (ribosomal protein S21)
- RPL13A (ribosomal protein L13a)
- MAP1B (microtubule associated protein 1B)
- CMSS1 (cms1 ribosomal small subunit homolog)
- ANXA2 (annexin A2)
- ACTG1 (actin gamma 1)
- EIF3A (eukaryotic translation initiation factor 3 subunit A)
- ABL2 (ABL proto-oncogene 2, non-receptor tyrosine kinase)
- PRDX1 (peroxiredoxin 1)
- RPL34 (ribosomal protein L34)
- SOD2 (superoxide dismutase 2)
- IARS1 (isoleucyl-tRNA synthetase 1)
- RPS8 (ribosomal protein S8)
- OLA1 (Obg like ATPase 1)
- RTN4 (reticulon 4)
- APP (amyloid beta precursor protein)
- PRRC2B (proline rich coiled-coil 2B)
- SPAG9 (sperm associated antigen 9)
- ALPK2 (alpha kinase 2)
- RPL31 (ribosomal protein L31)
- DNAH14 (dynein axonemal heavy chain 14)
- AOPEP (aminopeptidase O (putative))
- ARF1 (ARF GTPase 1)
- ABCC2 (ATP binding cassette subfamily C member 2)
- FTH1 (ferritin heavy chain 1)
- MATR3 (matrin 3)
- LAMA1 (laminin subunit alpha 1)
- RPL37A (ribosomal protein L37a)
- RPL12 (ribosomal protein L12)
- PGK1 (phosphoglycerate kinase 1)
- KDM3A (lysine demethylase 3A)
- RBM39 (RNA binding motif protein 39)
- FLNA (filamin A)
- FUS (FUS DNA/RNA binding protein)
- ADGRD1 (adhesion G protein-coupled receptor D1)
- CACNA2D3 (calcium voltage-gated channel auxiliary subunit alpha2delta 3)
- MORF4L2 (mortality factor 4 like 2)
- IGF1R (insulin like growth factor 1 receptor)
- PDE3A (phosphodiesterase 3A)
- RPH3AL (rabphilin 3A like (without C2 domains))
- RPS6 (ribosomal protein S6)
- HLA-B (major histocompatibility complex, class I, B)
- ANXA1 (annexin A1)
- RPL11 (ribosomal protein L11)
- PBX1 (PBX homeobox 1)
